5min_cross-link_ZAP-70_null vs reconstituted_Jurkat (Human) [19605366]
Homo sapiens, Harmonizome dataset SILAC Phosphoproteomics Signatures of Differentially Phosphorylated Proteins for Gene Perturbations

Study: PMID:19605366
Set type: gene perturbation
Association: protein-gene associations by differential phosphorylation of protein following genetic perturbation of cells
Measurement: protein phosphorylation by SILAC

Increased phosphorylation (72):
- ACP1 (acid phosphatase 1)
- ACTA1 (actin alpha 1, skeletal muscle)
- ADA (adenosine deaminase)
- ADAM9 (ADAM metallopeptidase domain 9)
- AHCY (adenosylhomocysteinase)
- ANXA2 (annexin A2)
- ARHGEF2 (Rho/Rac guanine nucleotide exchange factor 2)
- ATP1A1 (ATPase Na+/K+ transporting subunit alpha 1)
- CALM1 (calmodulin 1)
- CASKIN2 (CASK interacting protein 2)
- CD247 (CD247 molecule)
- CD84 (CD84 molecule)
- CDK5 (cyclin dependent kinase 5)
- CGN (cingulin)
- CLTC (clathrin heavy chain)
- CRKL (CRK like proto-oncogene, adaptor protein)
- CYFIP1 (cytoplasmic FMR1 interacting protein 1)
- DDX3X (DEAD-box helicase 3 X-linked)
- DDX49 (DEAD-box helicase 49)
- DNAJB1 (DnaJ heat shock protein family (Hsp40) member B1)
- DOK1 (docking protein 1)
- DPYSL2 (dihydropyrimidinase like 2)
- DYRK1A (dual specificity tyrosine phosphorylation regulated kinase 1A)
- DYRK1B (dual specificity tyrosine phosphorylation regulated kinase 1B)
- ELP3 (elongator acetyltransferase complex subunit 3)
- ENO2 (enolase 2)
- EPHA3 (EPH receptor A3)
- EPRS1 (glutamyl-prolyl-tRNA synthetase 1)
- ERBIN (erbb2 interacting protein)
- FER (FER tyrosine kinase)
- FYB1 (FYN binding protein 1)
- FYN (FYN proto-oncogene, Src family tyrosine kinase)
- G6PD (glucose-6-phosphate dehydrogenase)
- GAB2 (GRB2 associated binding protein 2)
- GDI2 (GDP dissociation inhibitor 2)
- GOLGA5 (golgin A5)
- H2BC21 (H2B clustered histone 21)
- HGS (hepatocyte growth factor-regulated tyrosine kinase substrate)
- HNRNPH3 (heterogeneous nuclear ribonucleoprotein H3)
- HNRNPU (heterogeneous nuclear ribonucleoprotein U)
- HSP90AB1 (heat shock protein 90 alpha family class B member 1)
- HSPA14 (heat shock protein family A (Hsp70) member 14)
- ITSN2 (intersectin 2)
- LCK (LCK proto-oncogene, Src family tyrosine kinase)
- LDHA (lactate dehydrogenase A)
- LDHB (lactate dehydrogenase B)
- LY9 (lymphocyte antigen 9)
- MTMR10 (myotubularin related protein 10)
- PAG1 (phosphoprotein membrane anchor with glycosphingolipid microdomains 1)
- PECAM1 (platelet and endothelial cell adhesion molecule 1)
- PGAM1 (phosphoglycerate mutase 1)
- PGM1 (phosphoglucomutase 1)
- PHLDB3 (pleckstrin homology like domain family B member 3)
- PI4KA (phosphatidylinositol 4-kinase alpha)
- PIK3AP1 (phosphoinositide-3-kinase adaptor protein 1)
- PKM (pyruvate kinase M1/2)
- PKP4 (plakophilin 4)
- PLCG1 (phospholipase C gamma 1)
- R3HCC1L (R3H domain and coiled-coil containing 1 like)
- RAN (RAN, member RAS oncogene family)
- RAPGEF2 (Rap guanine nucleotide exchange factor 2)
- RPL4 (ribosomal protein L4)
- SIT1 (signaling threshold regulating transmembrane adaptor 1)
- SKAP1 (src kinase associated phosphoprotein 1)
- TMIGD2 (transmembrane and immunoglobulin domain containing 2)
- TRIM25 (tripartite motif containing 25)
- TSG101 (tumor susceptibility 101)
- TUBA4A (tubulin alpha 4a)
- TUBB (tubulin beta class I)
- TXNRD1 (thioredoxin reductase 1)
- UBASH3B (ubiquitin associated and SH3 domain containing B)
- ZDHHC17 (zDHHC palmitoyltransferase 17)

Decreased phosphorylation (25):
CD3D, PLCG2, BDH1, SLAMF6, WDR1, EEF1A1, ACBD6, CD3G, ANXA11, H4C16, CD7, MPZL1, ZAP70, CD5, ITK, CD3E, EIF3M, CD82, LAT, MSL2, OGN, ACTR10, WAS, PTPRA, DOK2
